Organism: Homo sapiens
Source: Enrichr library LINCS L1000 Chem Pert
Set type: genes differentially expressed after treatment with a drug or compound
Resource: https://clue.io/

Up-regulated or higher (145):
- PECAM1 (platelet and endothelial cell adhesion molecule 1)
- GRAMD1C (GRAM domain containing 1C)
- CBLB (Cbl proto-oncogene B)
- BNIP3L (BCL2 interacting protein 3 like)
- INSIG2 (insulin induced gene 2)
- ALOX5 (arachidonate 5-lipoxygenase)
- P4HTM (prolyl 4-hydroxylase, transmembrane)
- RBP1 (retinol binding protein 1)
- F13A1 (coagulation factor XIII A chain)
- GHR (growth hormone receptor)
- HDAC6 (histone deacetylase 6)
- ERBB4 (erb-b2 receptor tyrosine kinase 4)
- C1S (complement C1s)
- SOD2 (superoxide dismutase 2)
- DIAPH2 (diaphanous related formin 2)
- GPX3 (glutathione peroxidase 3)
- SYNE2 (spectrin repeat containing nuclear envelope protein 2)
- EXPH5 (exophilin 5)
- NOX4 (NADPH oxidase 4)
- NNMT (nicotinamide N-methyltransferase)
- COLEC12 (collectin subfamily member 12)
- DCN (decorin)
- ADIPOQ (adiponectin, C1Q and collagen domain containing)
- SLC16A6 (solute carrier family 16 member 6)
- GFPT2 (glutamine--fructose-6-phosphate transaminase 2)
- SRPX (sushi repeat containing protein X-linked)
- GSDMB (gasdermin B)
- SOX4 (SRY-box transcription factor 4)
- CHI3L1 (chitinase 3 like 1)
- TFPI (tissue factor pathway inhibitor)
- BLVRB (biliverdin reductase B)
- VTCN1 (V-set domain containing T cell activation inhibitor 1)
- THEMIS2 (thymocyte selection associated family member 2)
- ADA2 (adenosine deaminase 2)
- DDX17 (DEAD-box helicase 17)
- MXI1 (MAX interactor 1, dimerization protein)
- GATA3 (GATA binding protein 3)
- PAN2 (poly(A) specific ribonuclease subunit PAN2)
- TSC22D3 (TSC22 domain family member 3)
- PIK3IP1 (phosphoinositide-3-kinase interacting protein 1)
- RNASE4 (ribonuclease A family member 4)
- CEP70 (centrosomal protein 70)
- FABP4 (fatty acid binding protein 4)
- CTDSP2 (CTD small phosphatase 2)
- INSR (insulin receptor)
- COL5A2 (collagen type V alpha 2 chain)
- G0S2 (G0/G1 switch 2)
- CAMLG (calcium modulating ligand)
- MTMR11 (myotubularin related protein 11)
- MARCHF6 (membrane associated ring-CH-type finger 6)
- MN1 (MN1 proto-oncogene, transcriptional regulator)
- IL10RA (interleukin 10 receptor subunit alpha)
- FAM117A (family with sequence similarity 117 member A)
- SULF1 (sulfatase 1)
- HMOX1 (heme oxygenase 1)
- TFAP2A (transcription factor AP-2 alpha)
- ANGPTL2 (angiopoietin like 2)
- GPRC5B (G protein-coupled receptor class C group 5 member B)
- FBLN2 (fibulin 2)
- ALDH6A1 (aldehyde dehydrogenase 6 family member A1)
- CLEC2B (C-type lectin domain family 2 member B)
- GSN (gelsolin)
- PLPP3 (phospholipid phosphatase 3)
- CCNG2 (cyclin G2)
- ABCA8 (ATP binding cassette subfamily A member 8)
- CALCOCO1 (calcium binding and coiled-coil domain 1)
- KLHL24 (kelch like family member 24)
- FEZ1 (fasciculation and elongation protein zeta 1)
- VNN1 (vanin 1)
- CD163 (CD163 molecule)
- TFPI2 (tissue factor pathway inhibitor 2)
- RASGRP1 (RAS guanyl releasing protein 1)
- FTH1 (ferritin heavy chain 1)
- HBB (hemoglobin subunit beta)
- PLAAT3 (phospholipase A and acyltransferase 3)
- FOXO4 (forkhead box O4)
- DEPP1 (DEPP autophagy regulator 1)
- HLA-E (major histocompatibility complex, class I, E)
- H2AC6 (H2A clustered histone 6)
- SYNE3 (spectrin repeat containing nuclear envelope family member 3)
- PROM1 (prominin 1)
- MARCHF8 (membrane associated ring-CH-type finger 8)
- SYT17 (synaptotagmin 17)
- PTN (pleiotrophin)
- STC1 (stanniocalcin 1)
- MXRA5 (matrix remodeling associated 5)
- YPEL1 (yippee like 1)
- FCGR2B (Fc gamma receptor IIb)
- CYBB (cytochrome b-245 beta chain)
- PLPPR4 (phospholipid phosphatase related 4)
- YPEL5 (yippee like 5)
- WIPI1 (WD repeat domain, phosphoinositide interacting 1)
- GRN (granulin precursor)
- GLUL (glutamate-ammonia ligase)
- ACKR3 (atypical chemokine receptor 3)
- GABARAPL1 (GABA type A receptor associated protein like 1)
- VAT1 (vesicle amine transport 1)
- RGS2 (regulator of G protein signaling 2)
- MAPT (microtubule associated protein tau)
- NUPR1 (nuclear protein 1, transcriptional regulator)
- MAN1A1 (mannosidase alpha class 1A member 1)
- IL1R1 (interleukin 1 receptor type 1)
- SAT1 (spermidine/spermine N1-acetyltransferase 1)
- ITGBL1 (integrin subunit beta like 1)
- PTGS1 (prostaglandin-endoperoxide synthase 1)
- VCAM1 (vascular cell adhesion molecule 1)
- CFD (complement factor D)
- PNRC1 (proline rich nuclear receptor coactivator 1)
- DNAJB2 (DnaJ heat shock protein family (Hsp40) member B2)
- GPX4 (glutathione peroxidase 4)
- FOLR1 (folate receptor alpha)
- SLC35E2B (solute carrier family 35 member E2B)
- SELENOP (selenoprotein P)
- H1-2 (H1.2 linker histone, cluster member)
- TXNIP (thioredoxin interacting protein)
- APOD (apolipoprotein D)
- C14orf132 (chromosome 14 open reading frame 132)
- RGCC (regulator of cell cycle)
- CXCR4 (C-X-C motif chemokine receptor 4)
- CALCOCO2 (calcium binding and coiled-coil domain 2)
- ATP9A (ATPase phospholipid transporting 9A)
- KYNU (kynureninase)
- KLF9 (KLF transcription factor 9)
- TMSB15A (thymosin beta 15A)
- ST18 (ST18 C2H2C-type zinc finger transcription factor)
- HBP1 (HMG-box transcription factor 1)
- DKK3 (dickkopf Wnt signaling pathway inhibitor 3)
- CD14 (CD14 molecule)
- NDRG1 (N-myc downstream regulated 1)
- VCAN (versican)
- OPTN (optineurin)
- GAA (alpha glucosidase)
- BLNK (B cell linker)
- SESN1 (sestrin 1)
- CDK5RAP3 (CDK5 regulatory subunit associated protein 3)
- FLOT1 (flotillin 1)
- ADH1B (alcohol dehydrogenase 1B (class I), beta polypeptide)
- H2BC5 (H2B clustered histone 5)
- SERPINF1 (serpin family F member 1)
- CDK19 (cyclin dependent kinase 19)
- VSIG4 (V-set and immunoglobulin domain containing 4)
- PLIN1 (perilipin 1)
- FZD7 (frizzled class receptor 7)
- ST6GALNAC2 (ST6 N-acetylgalactosaminide alpha-2,6-sialyltransferase 2)
- C1R (complement C1r)

Down-regulated or lower (127):
PCNA HMGA2 PNP WDR77 NME1 ANXA3 PHLDA1 EIF4E SRGN SKIC8 MRPL42 SPRR1A WDR12 S100A7 CDC25A BLMH NUP98 CACYBP HBEGF MRTO4 PLAC8 SPRR2B ODC1 FERMT1 RXYLT1
ELOVL6 ABCE1 HSPA8 PPIF KRT18 GLIPR1 SERPINE2 ALDH1A1 PHLDA2 KRT6B ACTB DKC1 FH SNRPG RRM2 SRSF3 ENO1 SFN SRM NPM1 CDC6 CXCL8 SRSF2 COTL1 EIF4G1
PUS7 HSPD1 NRG1 TSPAN8 YRDC HSP90AA1 EIF1AX DPH2 PDSS1 CTPS1 CDC20 CXCL1 CSE1L ALDH1A2 PPIH CCND1 FGFBP1 MYCBP PSMA3 MCM3 MICALL1 UAP1 SLIRP GTPBP4 TNC
SRSF7 GALE MCL1 NOLC1 CYCS RANBP1 ME2 EMG1 PA2G4 SORD MYBL2 HPRT1 CD320 RRS1 NET1 BAG2 NETO2 GINS2 POLE2 FOSL1 HSPE1 EIF2S1 HSPH1 YWHAB S100A2
CKS2 C1QBP CCT2 PI3 MALL PSMG1 ATP5MF TIMM13 POLR3K LAPTM4B PAICS NOP56 PRMT1 PRPS1 PSME3 PRPF19 ADORA2B NOP16 FABP5 TPD52L1 TFF3 SPP1 SLPI PGAM1 QDPR
SNRPF AMD1

Gene list: LJP006 MCF10A 24H-GSK-1059615-10
